CLIP1
Homo sapiens, Harmonizome dataset CM4AI KOLF21J CRISPRi Gene Perturbation Atlas

CAP-GLY domain containing linker protein 1. The protein encoded by this gene links endocytic vesicles to microtubules. This gene is highly expressed in Reed-Sternberg cells of Hodgkin disease. Several transcript variants encoding different isoforms have been found for this gene. [provided by RefSeq, Oct 2011] (NCBI Entrez Gene Database, 6249)

Set type: gene perturbation
Association: gene-gene perturbation associations by differential expression of gene A following perturbation of gene B
Measurement: gene expression by RNA-seq

Increased expression (287):
LURAP1L, BLK, CSTL1, ARHGAP36, SLC16A6, C6orf58, CEP295NL, LILRB4, LRG1, ASB17, GYPB, GPR20, CD163, FGL1, TNFRSF6B, CHADL, CARD18, MAP3K7CL, USP26, WDR87, SLC26A9, IGFL4, OR8A1, CELF6, CABP4,
TMEM176B, GPR22, LYNX1, PTK2, PRDM13, ATP2A1, ACY3, ITIH2, PRR29, CHRNA10, HES2, NR4A3, CLCF1, ERAP2, HBB, DPPA5, PRSS36, SLC9C2, ABCG5, TNFRSF4, C1orf141, PGAM4, TMEM217, SLC28A2, KCNE1,
TTLL8, CHL1, ACVRL1, RBFOX2, CST11, SMIM47, GPR35, MGAM, TRPC7, TMEM106C, STX11, MYPN, MYL10, TSPAN8, OR51M1, IMPG2, GATA1, AVPR1A, GBP4, PTH1R, FAM240A, LRRC8C-DT, H3C13, GLYATL1B, H2BW2,
TENT5D, PLPP4, HJV, SMIM38, DEFB108B, TMOD4, ZNF683, PABPC1L2B, CFAP99, PTPRB, PRB4, ATP13A5, LOC390937, FPR1, ZNF99, GUCA1C, MS4A6E, GPR6, TSSK4, IRF5, ZBTB16, TSGA10IP, STARD6, PTH, C7,
C1QL2, ESR1, ADGRG1, TLR8, NHLRC4, CBLN3, FCGR2A, IL31RA, SIX6, WAS, PRND, ZGLP1, CHMP2B, TG, FNDC9, LRRC46, TMEM132D, TSNAXIP1, HMGB4, ILDR2, PIP, TBPL2, ELANE, NT5C1B, BOLL,
OTOP3, SIGLEC16, SMYD1, CMTM2, MFSD6L, CPO, OR56A4, RAB40AL, VWA3A, SHISA8, WFDC6, HMGCS2, GLT1D1, FAM20A, CD52, SKI, CYS1, SLC7A9, KLHL41, NXNL1, CST1, DRD5, SV2C, CHI3L2, ARMCX5-GPRASP2,
CXCR4, FAM222A, IL40, FIBIN, LOXHD1, KANK1, OR52N5, STRC, BTG4, APOL1, ZNF396, GOLGA8N, LAMP3, CD8B, SLCO1C1, TRAF3IP3, LRRC24, IFNK, GOLGA8Q, PPP1R3A, KIF12, NLRP5, ORM2, GRM6, FAM120B,
OR13G1, MSMP, MAPK11, DEFB107B, ADRA2A, AOC3, FXYD3, DSC1, NEUROD4, MT1M, GREM1, ITGA11, NPB, TAS2R30, LRRC66, MINAR1, RASA4B, AP2A1, MAT2B, BCO2, ATP1B1, ZNF875, FRAS1, RPUSD3, CCDC138,
CNOT6, NHSL1, GDAP1, FAM193A, RABGAP1L, NRXN1, ACADL, SMCHD1, PAF1, ZAN, ABCG4, PGM5, KCNQ1, HIGD1A, PCDH17, C2CD4B, SLC17A6, AKAP3, XPO1, RAP1GAP2, DYDC1, TDRD1, CCR9, CFAP20DC, SOS1,
PODXL, SRGAP3, IVNS1ABP, TSGA10, ATL3, RBMS3, TRIM13, ABL2, NET1, TMEM145, MED15, SPRED2, RAB31, ROBO2, TMEM120B, TTLL7, CCDC51, LPGAT1, TAX1BP3, ST3GAL3, UBE2D4, PCCA, TIMP3, BTN2A2, NUDT4,
PEMT, TSC22D1, TUBGCP4, TNIP1, USP18, TMEM260, SKA3, QPCT, ARHGEF4, GPX2, ABCA12, SHD, LRRC26, KCNJ10, DDTL, NR1D1, DAPK2, SCIMP, SNX25, SPATA20, PMPCA, PRB3, VWF, CYP2A13, CD99,
SLC6A9, ROR1, SPMIP5, TMEM62, TNKS, RNF38, TMEM63A, VANGL2, PBX3, AARD, NCBP2, GBF1

Decreased expression (166):
UQCRHL, CCNB1, RPLP1, SDAD1, TTLL11, RHOV, RPS12, ST7, GJC3, TULP1, RGPD8, F2, B3GNT3, RTBDN, SHOX, NKD2, CLCNKB, ACRBP, HSPE1, TRPM2, SLC28A1, IFI27, IL17D, CYP3A43, BATF2,
PCDHGA7, MATCAP2, SOX21, CSF1R, TLR5, GFY, EXD1, CDKN2A, BHLHE41, FPR3, NOTO, NXPH3, GRIN3B, ABO, FBXL22, NCMAP, HTR6, AANAT, RPL23, OXR1, PPT2, COL8A1, ZDHHC14, CLDN1, PKM,
CCT6A, TSACC, RAMP2, ZMYND19, PPM1G, ATCAY, RPL18, CENPS, TMEM127, NOL7, REX1BD, RGP1, ATG101, CSF1, LYG2, UBE2L3, SRSF2, MAP10, NLRC5, SHROOM2, PHPT1, TIPE3, GPATCH4, BOLA1, RPS18,
FABP3, LGMN, ACTB, ATP5F1D, IQSEC3, CARM1, FBXO11, H2AZ1, SIGIRR, PRMT1, CKAP4, KCTD19, WFDC2, C6orf163, B4GALT1, INTS10, NPY, PTPRR, MRPL10, MAPRE3, PJA2, RNASEH1, DCP1A, IBA57, UBC,
HNRNPA1, TAB1, TTLL3, RPL24, TANC1, DAP3, ACAD8, MRPL47, IPO5, CHERP, EPHA4, SIKE1, GDF5, UCMA, SLC47A1, SPATA32, ZNF7, RWDD2B, RET, CEMIP2, LSM4, CACYBP, NOP53, NRXN2, IER2,
PSMB4, COTL1, GNA11, PSMA5, LEPROTL1, ZDHHC7, GABRQ, CPSF7, HPS6, TUFM, NDUFB8, SCTR, PIK3AP1, RPS6KA1, WDR83, AK2, TXNDC17, MFSD12, ACIN1, PDCD2, C8orf88, STAU1, RNF10, GPX4, FAM81A,
SPCS1, LYAR, NUDT5, ACOT13, KRT18, EIF4EBP3, TRPC3, FSTL3, RSPO2, TUBB2B, RELT, NDUFB1, KLHDC8B, RARB, CENPT, GRPEL1
